Organism: Homo sapiens
Source: Enrichr library LINCS L1000 Chem Pert
Set type: genes differentially expressed after treatment with a drug or compound
Resource: https://clue.io/

Up-regulated or higher (23):
- EDDM3B (epididymal protein 3B)
- CDC25B (cell division cycle 25B)
- EPS8L2 (EPS8 signaling adaptor L2)
- CNOT6 (CCR4-NOT transcription complex subunit 6)
- ASH1L (ASH1 like histone lysine methyltransferase)
- ADGRE5 (adhesion G protein-coupled receptor E5)
- EAF2 (ELL associated factor 2)
- SPAG7 (sperm associated antigen 7)
- GHR (growth hormone receptor)
- GRN (granulin precursor)
- TLCD3A (TLC domain containing 3A)
- CRIPT (CXXC repeat containing interactor of PDZ3 domain)
- ADH5 (alcohol dehydrogenase 5 (class III), chi polypeptide)
- ENPP1 (ectonucleotide pyrophosphatase/phosphodiesterase 1)
- JUN (Jun proto-oncogene, AP-1 transcription factor subunit)
- C19orf53 (chromosome 19 open reading frame 53)
- NKAPD1 (NKAP domain containing 1)
- SLC2A6 (solute carrier family 2 member 6)
- GINS2 (GINS complex subunit 2)
- ERLIN1 (ER lipid raft associated 1)
- TGFBR2 (transforming growth factor beta receptor 2)
- ERAL1 (Era like 12S mitochondrial rRNA chaperone 1)
- CDC14B (cell division cycle 14B)

Down-regulated or lower (11):
AAGAB BRCA1 CHIC2 CNOT7 DEFB1 HAX1 HESX1 HSPA13 MYL9 SPICE1 TRPM3

Gene list: CPC012 VCAP 6H-BRD-K81795824-10.0
